# CPC011 VCAP 24H-nelfinavir-10.0

Organism: Homo sapiens
Source: Enrichr library LINCS L1000 Chem Pert
Set type: genes differentially expressed after treatment with a drug or compound
Resource: https://clue.io/

Up-regulated or higher (51):
- ACTL7A (actin like 7A)
- ADAM10 (ADAM metallopeptidase domain 10)
- ADD3 (adducin 3)
- ADH5 (alcohol dehydrogenase 5 (class III), chi polypeptide)
- ADK (adenosine kinase)
- ALDH3A2 (aldehyde dehydrogenase 3 family member A2)
- AP3D1 (adaptor related protein complex 3 subunit delta 1)
- APOC4 (apolipoprotein C4)
- APPBP2 (amyloid beta precursor protein binding protein 2)
- ARID5A (AT-rich interaction domain 5A)
- ASGR2 (asialoglycoprotein receptor 2)
- ASH1L (ASH1 like histone lysine methyltransferase)
- ASRGL1 (asparaginase and isoaspartyl peptidase 1)
- BCR (BCR activator of RhoGEF and GTPase)
- BRCA2 (BRCA2 DNA repair associated)
- C5 (complement C5)
- CALM1 (calmodulin 1)
- CBLL1 (Cbl proto-oncogene like 1)
- CD40 (CD40 molecule)
- CDC25B (cell division cycle 25B)
- CDHR1 (cadherin related family member 1)
- CELSR3 (cadherin EGF LAG seven-pass G-type receptor 3)
- CEP57 (centrosomal protein 57)
- CHCHD7 (coiled-coil-helix-coiled-coil-helix domain containing 7)
- COPS7A (COP9 signalosome subunit 7A)
- CTTN (cortactin)
- DPP3 (dipeptidyl peptidase 3)
- DPT (dermatopontin)
- EIF3M (eukaryotic translation initiation factor 3 subunit M)
- FAM20B (FAM20B glycosaminoglycan xylosylkinase)
- GRID2 (glutamate ionotropic receptor delta type subunit 2)
- HEY1 (hes related family bHLH transcription factor with YRPW motif 1)
- IDH2 (isocitrate dehydrogenase (NADP(+)) 2)
- KLHL26 (kelch like family member 26)
- LIMCH1 (LIM and calponin homology domains 1)
- LINC03124 (long independently transcribed non-coding RNA 3124)
- LMF2 (lipase maturation factor 2)
- MNAT1 (MNAT1 component of CDK activating kinase)
- NEUROG3 (neurogenin 3)
- PKLR (pyruvate kinase L/R)
- PRB1 (proline rich protein BstNI subfamily 1)
- PRNP (prion protein (Kanno blood group))
- PROS1 (protein S)
- RADX (RPA1 related single stranded DNA binding protein, X-linked)
- RBM15B (RNA binding motif protein 15B)
- RETREG2 (reticulophagy regulator family member 2)
- RRP8 (ribosomal RNA processing 8)
- SNCA (synuclein alpha)
- STX1A (syntaxin 1A)
- STXBP2 (syntaxin binding protein 2)
- ZSCAN12 (zinc finger and SCAN domain containing 12)

Down-regulated or lower (31):
- ABCC8 (ATP binding cassette subfamily C member 8)
- ADAM17 (ADAM metallopeptidase domain 17)
- ADM (adrenomedullin)
- AIMP2 (aminoacyl tRNA synthetase complex interacting multifunctional protein 2)
- ARFGAP1 (ARF GTPase activating protein 1)
- ARHGAP28 (Rho GTPase activating protein 28)
- BATF (basic leucine zipper ATF-like transcription factor)
- C6orf62 (chromosome 6 open reading frame 62)
- CA12 (carbonic anhydrase 12)
- CACYBP (calcyclin binding protein)
- CAPNS1 (calpain small subunit 1)
- CAPRIN1 (cell cycle associated protein 1)
- CBFA2T2 (CBFA2/RUNX1 partner transcriptional co-repressor 2)
- CDK2 (cyclin dependent kinase 2)
- CIZ1 (CDKN1A interacting zinc finger protein 1)
- COPZ1 (coat protein complex I subunit zeta 1)
- COPZ2 (coat protein complex I subunit zeta 2)
- DHDDS (dehydrodolichyl diphosphate synthase subunit)
- DNAJC9 (DnaJ heat shock protein family (Hsp40) member C9)
- DSG2 (desmoglein 2)
- EID1 (EP300 interacting inhibitor of differentiation 1)
- EP400 (E1A binding protein p400)
- GFOD1 (Gfo/Idh/MocA-like oxidoreductase domain containing 1)
- GYS1 (glycogen synthase 1)
- HADHA (hydroxyacyl-CoA dehydrogenase trifunctional multienzyme complex subunit alpha)
- ITGB5 (integrin subunit beta 5)
- LHCGR (luteinizing hormone/choriogonadotropin receptor)
- NOTCH1 (notch receptor 1)
- TBC1D16 (TBC1 domain family member 16)
- TENT4A (terminal nucleotidyltransferase 4A)
- TIMM9 (translocase of inner mitochondrial membrane 9)
